Organism: Rattus norvegicus
Source: Enrichr library DrugMatrix
Set type: genes differentially expressed in rat or human cells and tissues after a compound
Resource: https://ntp.niehs.nih.gov/drugmatrix/

Up-regulated or higher (332):
Btg2, Pex14, Tst, Aox1, Txnip, Psma6, Itm2c, Park7, Mpc1, Ndufs7, Bsg, Asgr1, Ier2, Psmb10, Rnf128, Mvk, Abcb11, Spp2, Imp3, Tsc22d1, Ndufb11, Rnls, Cox19, Grpel1, Apoa2,
Pck1, Pabir1, Mrps14, Sparc, Anpep, Nob1, Shmt2, Proc, Itih3, Fads2, Klkb1, Asgr2, Apoa5, Nlrp6, Ccs, Tmt1a, Gadd45gip1, Akr1a1, Shfl, Cbr4, Rpl12, Trim28, Bag1, Sdhd, Akr1d1,
Lsr, Ssna1, Ppa1, Rps3a, Gcgr, Fads1, Tmem14c, Gclm, Rdh7, Psmd6, Gsta2, Rnf114, Nudt16l1, Icam1, Fuca1, Nsun2, Lgals3bp, Gabarap, Ndufb7, Timm23, Slc25a25, Ftcd, Stmp1, Clic2, Ptgr1,
Nme3, Fbp1, Tmem256, Cela1, Psmd9, Cd1d1, Selenop, Ypel3, Khk, Slc37a4, Carhsp1, Cyb5a, Mrps35, Cyp2e1, Mrps24, Orm1, Phpt1, Plau, Cpq, Hhex, Mgmt, Fmo1, Scp2, Lamtor2, Dhrs1,
Gamt, Masp2, Atp5f1c, Prodh1, Mgst1, Immt, Tm4sf4, Ubr4, Rnase4, Gch1, Pah, Cyp2a2, Sptbn2, Gne, Sdf2l1, Eci3, Rps19, Serpina3m, Ugdh, Gdi2, Gnmt, Herpud1, Prdx1, Fmo5, Adi1,
Hsbp1, Polr2i, Mtr, Mst1, Akr7a3, Baat, Lgals8, Dctpp1, Slc25a20, Cbs, Junb, Selenbp1, Cnpy3, Eef1b2, Hmg20b, Taldo1, Jun, Kmt2b, Cd3d, Cstb, Tyrobp, Rpsa, Pdzd11, Fcgrt, Copb2,
Dpys, Rpl10, Slc25a3, Tars1, Hacl1, Tat, Anapc5, Rarres2, Ndufb10, Tmem223, Gstt3, Tpt1, Sert1, Steap3, Gys2, Slc22a1, Rusf1, Tmem9b, RGD1564906, Eif4ebp1, Glyatl2, Mrps23, Iah1, Spcs3, Psmd2,
Plbd2, Marf1, Azgp1, Cideb, Foxa2, Mrpl18, Usp5, Ahcy, UGT1A6, Gstm1, Cp, Mif, Pfkfb1, Amacr, Gadd45a, Hsd3b7, Tmem147, Apoa1, Serpind1, Sigmar1, Mrps18b, Apoc1, Ca3, Fkbp11, Pdk1,
Xylb, Paics, Pigr, Atp5mc1, Araf, S100b, Rps10, Tmem205, Popdc2, Slc6a13, Acaa2, Polg, Cyp3a23-3a1, Aadac, Adh4, Emc3, Plg, Tubb4b, Rpl18, Oas1k, Rpl23, Ephx1, Abhd14b, Zfp36, Fcna,
Snw1, RGD1565889, Lamtor4, Npm1, C9, Gjb1, Nupr1, Bcap31, Rdh11, Prph, Ywhah, Acsm2, Copz2, Msrb1, Rpl39, Sult1e1, Ces1e, Rnaset2, Sc5d, LOC120101643, C4bpa, Retsat, Tarbp2, Pon1, Cyp3a18,
Cfi, Hcfc1r1, Tmem218, Rps15, Sod1, Tuba1b, Hp, Ndufb8, Ubl4a, Echs1, Farsb, Dram2, Sephs2, Zfp36l1, G6pc1, Dcxr, Ran, Txndc15, Hadh, Ang, Cyp51, Copz1, Trap1, Churc1, Ces1c,
Timm13, Dnajc3, Kcnt1, Uqcrh, Slc48a1, Eif2s1, Puf60, Aif1, Kdelr1, Vps29, Vkorc1, Psmb7, Rbbp7, Creg1, Nlgn2, Gda, Gchfr, Guk1, Itih4, Hpn, Trappc1, Gc, Ppm1a, Ube2b, Hprt1,
Dus1l, Dhrs3, Dnajc12, Gckr, Ehhadh, Mrpl53, Inpp5f, Oplah, Adamtsl4, Cmpk1, Ndufs2, Pklr, Crym, Sec11a, Mbl1, C5l1, Trappc6a, Isoc2b, Nr0b2, Bkgd, Cyp2c22, Smad5, Arg1, Nqo1, Slc66a2,
Psmd3, Macrod1, Stmn1, Cth, Cops9, Nipsnap1, Psmd13

Down-regulated or lower (268):
Acaa1b, Acadl, Acads, Acly, Acsl1, Acss2, Actl6a, Acy1, Adra2b, Akr1c14, Alb, Aldh3a2, Aldh6a1, Ankrd13c, Apoe, Arap1, Arl8b, Asic3, Atp5f1a, Atp5mc3, Atp6ap2, Avpr1a, Bckdhb, Bola1, Btbd2,
C13h1orf115, C17h6orf62-ps1, C1qa, C2, C3, C4bpb, Cavin3, Ccdc47, Ccl6, Cd302, Cd74, Cd8b, Cdc50a, Cept1, CES5, Chmp5, Cisd1, Cisd3, Clp1, Clu, Col18a1, Commd4, Comt, Copa, Cops4,
Cox18, Cpb2, Creld2, Crem, Csad, Ctss, Cul3, Cxcl9, Cycs, Cyp1a2, Cyp2c11, Cyp2c6, Cyp2f4, Cyp7a1, Dab2ip, Dapk1, Depp1, Derl1, Dgat2, Dhtkd1, Dnajc15, Uox, Dnpep, Dpyd, Dstn,
Dusp2, Dusp7, Ebp, Ece1, Egfr, Ei24, Eif5b-ps1, Emc10, Enpep, Ephx2, Esd, F10, F5, Fabp1, Fbxw5, Fth1, G0s2, Gbe1, Gck, Gemin6, Gk, Gldc, Glod5, Glul, Grhpr,
Hacd2, Hal, Havcr1, Hmga2, Hmgcr, Hmgcs1, Hnrnpm, Hrg, Hsd17b10, HSD3B, Hspa5, Hspa8, Hspb3, Hspe1, Idi1, Inhbe, Insig2, Insyn1, Isca2, Kcna2, Kctd6, Kdelr2, Pnp, Lage3, Lamp2,
Lcat, Ldha, Ldhal1, LOC100125365, LOC302085, Lrp1, Lsm14a, Ltap1, Manf, Maob, Map2k5, Mbd3, Mgat4b, Mrfap1, Mrpl16, Mrps5, Mrps7, Msmo1, Mtarc1, Mtarc2, Mvd, Mxd4, Myd88, Napa, Ndufa5,
Ndufb5, Nedd8, Nfib, Nnt, Nomo1, Nop9, Notch2, Nr1h4, Nrep, Nsdhl, Nudt4, Osgin1, Otc, Pacc1, Papss2, Pbld1, Pcbp1, Pdia3, Pdia4, Peli1, Pemt, Pgap2, Pgap6, Phb2, Pitpnb,
Pkdcc, Pmvk, Pnrc1, Polg2, Pon2, Ppcs, Ppp1r3c, Prkd3, Psma2, Psma5, Psmd4, Psmg1, Ptpn11, Pts, Pttg1ip, Rack1, Rbis, Rbm25l1, Rbm8a, Rbp1, Rbpms2, RGD1561181, RGD1565157, Rheb, Rida,
Rnf10, Rpl10a, Rpl32, Rpl6, Rps17, Rps6, Rps8, Rrp7a, RT1-Da, Sar1b, Scarb1, Scoc, Sdc2, Secisbp2l, Selenof, Serp1, Serpina10, Serpina11, Serpina3c, Serpina3n, Serping1, Slc10a1, Slc22a18, Slc25a30, Slc38a3,
Slc6a18, Slc7a9, Slpi, Smim14, Smpd1, Snrpel1, Sptbn1, St3gal6, Stac3, Sult1a1, Sult2a1, Dst, Sumo3, Sypl1, Tcp1, Tgoln2, Tm9sf2, Tmed10, Tmed2, Tmed7, Tmed9, Tmem176a, Tmem97, Trnt1, Tsen34,
Tsku, Tspan31, Ttn, Txn1, Ubl3, Ugt2b15, Upb1, Urah, Urod, Uso1, Vps25, Vps51, Vtn, Wdr83os, Xirp1, Yrdc, Zfp189, Zfp354a

Gene list: Lomustine-4.2 mg/kg in Corn Oil-Rat-Liver-1d
